# E2f4 KO mouse GSE11039 sample 1167

Organism: Mus musculus
Source: Enrichr library Gene Perturbations from GEO
Set type: genes differentially expressed after knockdown, knockout, mutation or overexpression of the named gene
Resource: http://www.ncbi.nlm.nih.gov/geo/

Up-regulated or higher (246):
Spcs3, Rpl36al, BC094435, Nap1l1, Ubc, Eif4ebp1, Actr3, Cks1b, H2ac23, Rpl27, Gm5805, Rars1, Ghitm, Mrpl12, LOC100503055, Flnb, Rpl35, Psmc4, Ifrd1, Odc1, Rps2, Rplp0, Msmo1, Psph, Rps13,
Tuba1a, Gm12508, Tenm3, Eif3i, Dbi, Atf4, Anp32b, Stip1, Ywhaq, Pls3, Srm, Ctsl, Atp5po, Rpl8, Aldoa, Tpi1, Serpinh1, Rps6-ps2, Rps16-ps2, Npm1, Eno1b, Crabp1, Flna, Anxa3, Atp6v0c,
Rps12, Dhx15, Rpl10a, Eef1b2, Oxct1, Rpl4, Mrto4, Psmb4, GM3601, Idi1, Gapdh, Tomm20, Eif2s2, Eif5a, Gm16409, Pawr, H2az1, Igf2, Cacybp, Aars1, Nsdhl, Lars1, Sqstm1, Eif3f, Cnih1,
Scd1, Fads1, Ddx1, Tnmd, Eif4a1, Htra1, Gm6756, LOC100505088, Slc38a2, Ciapin1, Myl12a, Hmgcs1, Clic1, Scd2, Rps5, Psat1, Ran, Postn, Rpl7, Set, Lasp1, Slc7a5, Atp5f1b, Gm6402, Rpl7a,
Hsp90ab1, Pdgfrb, Cdh11, Calm1, Snrpg, Chchd2, Scpep1, Rps20, LOC100044627, Gm12191, Eef1g, Anln, Mdh1, Asns, Ndufa12, Rpl35a, Hspa9, Rps7, Rps9, Hspd1, Xpot, Eif1, Prmt1, Ybx1, Rbm17,
Vim, Calu, Hspa8, Hsp90b1, Rpl13, Clta, Iars1, Rplp2, Tkt, Gm8096, Fasn, Mthfd2, Hspa5, Rpl11, Phf10, Gm10268, Kpna2, Rpgrip1, Gm10269, Lyz1, Morf4l1-ps1, Slc20a1, Sars1, Pgk1, Gask1b,
Rpl14, Rpl21, LOC100504949, Lsm5, Glrx3, Sox11, Uba2, Fdps, Nars1, Phgdh, Rpl13a, Lyz2, Csrp2, Mettl9, Cyb5r1, Rpn1, Igfbp2, Cct2, Hmgn1, Rpl24, Rps24, Fabp5, Rps10, Psmd8, Canx,
Tubb2b, Sqle, Cct5, Eif3c, Naca, Col4a1, Col4a2, Manf, Rps27a, Ndufc2, Atp5f1c, Tubb2a-ps2, Rps15a, Erdr1x, Ngdn, Fkbp3, Pfdn6, Slc25a3, Idh1, Rpl17, Taf9-ps, Ddit3, Snhg6, Rpl14-ps1, Serpinf1,
Ccn4, Ddx39a, Gdi2, Cct6a, Rbm3, Calr, Morf4l1, Hmgn2-ps1, Tars1, Rbmxl1, Ankrd1, Mif, Tmem126a, Actg2, Pgam1, Gm8203, 6430706D22Rik, GM19420, Slc3a2, LOC630855, Rpl37rt, Gm5526, Plod2, Efemp1, H19,
S100a10, F2r, Gnl3, Cth, Shmt2, Ldha, Rps11, Rwdd1, Akap12, Ybx3, C1qbp, Snrpe, Plac8, Acat2, Picalm, Rps3a1, Rps4x, Nudc, Ddx3x, Pop4, Eif5

Down-regulated or lower (354):
Itm2b, Tnc, Bicc1, Fbn1, Tubb5, Prrx2, Grb14, Egr1, Errfi1, Clic4, Plod3, Krtcap2, Rhob, Dnajb4, Il1rl1, Efemp2, Mtap, Atp6v0e, Gabarap, Rnf149, Id3, Ctsb, Dstn, Tpt1, Rpl39l,
Fau, Mmp2, Rhoa, Itm2c, Hexa, H1f2, Micos10, Ephx1, Ptma, Emp3, Ccdc80, Ccn1, Has2, Serpine2, Akr1a1, Fkbp9, Rpsa, Wdr1, Gja1, Nedd4, Tmem98, Timm17a, Hsbp1, Gstp1, Pfn1,
Phldb2, Tcl1b3, Gm16374, Ndufa13, Cdc42ep3, Frmd6, Msrb1, Atp5mk, Ly6a, Serpinb6a, Tmem45a, Serpina3g, Col1a2, Sparc, Pcolce2, Inhba, Pdpn, Srp14, Tbcb, Uqcrh, Vkorc1, Aebp1, Gnai2, Pgrmc1, H2bc4,
Nme2, Rnase4, Prdx2, Capzb, Noazfp, Cox6b1, Rsu1, Ccnd1, Selenow, Ap1s1, Hacd1, Iqgap1, Hspb1, Dynll1, Cpe, Rack1, Cav1, Mbnl1, Fst, Socs5, Rps4l, Cxcl5, Cstb, Malat1, Nr4a1,
Basp1, Cap1, Col12a1, Saraf, Palld, Tnfrsf12a, Skp1, Niban2, Ptges3, Ptgs2, Gadd45g, Lrp10, Rpl36a, Rpl12, Rpl39, Rps28, Yap1, Man2a1, Rps26, Rabac1, Tmed3, Cnn1, Csrp1, Capn2, Zdhhc20,
Myl6, Morf4l2, Rpl28, Sec61b, Gsto1, Rpl6, Lox, Arl3, Lum, Ak1, Cd81, Igfbp4, Phlda1, Uba52, Ppp4c, AY036118, Gm4076, Fhl1, Oaz1, Fth1, Npc2, Golga7, Cox7a2l, Actr2, Fn1,
Glipr1, Sgk1, Dnm3os, Eif2s3x, Cggbp1, Acta1, Polr2k, Ltbp2, Ucp2, Ost4, Ltbp1, Ecm1, Csde1, D17H6S56E-5, Thy1, Tnfrsf1a, Dnaja1, Capg, Ugdh, Rtn4, Stmp1, Mxra8, Cavin2, Ndufa7, Mrfap1,
Grem1, Junb, Esd, Ndrg4, Rhoj, Serpine1, Mgp, Amotl2, Phlda3, Plpp1, Kdelr2, Rcn3, Arpc3, Prdx1, Atp1b3, Pcna, Snap47, Thbs1, Timp1, Prkcsh, Cd9, Rraga, Tuba4a, Pla2g7, Tuba1b,
Laptm4a, Osmr, Myl9, Cyb5a, Atp5pf, Cyp1b1, Plpp3, Smoc2, Aqp1, Nfkbia, Supt16, Itgb5, Stat3, Cdipt, Pfdn2, Cst3, Klhl9, Gm2710, Ercc1, Gas1, Arl6ip5, Gm6788, Grem2, Rnd3, Gng5,
Nfix, Rps18, Map4k3, Angptl2, Fxyd5, Ckap4, Atp5f1e, Ppbp, Cox4i1, P4hb, Shisa5, Ahr, Myadm, Mesd, Tpm2, Arcn1, Sdc4, Mt2, Pla2g4a, Srp54a, H2bc13, Loxl3, Dad1, Col5a1, P3h4,
Anxa8, Cav2, Tceal9, Pkd2, Vti1b, Hnrnpab, Emp1, Lxn, Lpp, Bsg, Cttn, Psmb7, Ranbp1, Nqo1, Sumo2, S100a4, Chmp5, Ccn5, Timp2, Tm4sf1, Rps23, Ptn, Enc1, Fbn2, Dok1,
Tmed2, Snx17, Gpx4, Srsf5, Ifitm2, Srsf9, Gpx1, Vcl, Cox6a1, GM19558, Bgn, App, Rhoc, Spp1, Actb, Slbp, Psmb5, Col6a1, F3, Ereg, Dusp1, Dap, Soat1, Rpl22l1, Lgals1,
Gm13430, Prr13, Capza1, Ctsd, S100a11, Nae1, Psma4, Jun, Colgalt1, Id1, Prnp, Ier2, Tmem223, Col6a2, Cmpk1, Ctnnb1, Xist, Ptgr1, Pten, Wnk1, Ndufc1, Psap, Psenen, B2m, Fbln2,
Col1a1, Tgfb3, H2ax, Tspo, Ccl7, Ufc1, Pomp, Lgals3, Rpl17-ps10, Gm8225, Col6a3, Prrx1, Txnrd1, Coxfa4, Sh3bgrl3, Capza2, Arpc5, Gjb2, Ccnd2, Gpc1, Psmb2, Ifitm3, Dynlt3, Pebp1, Cnn2,
Ptx3, Col3a1, Rac1, Prdx5

Study: GSE11039
